# Cefatrizine

Organism: Homo sapiens
Source: Enrichr library LINCS L1000 Chem Pert Consensus Sigs
Set type: genes differentially expressed after treatment with a drug or compound
Resource: https://maayanlab.cloud/sigcom-lincs/#/Download

Up-regulated or higher (246):
A2M, ACKR1, ACO2, ACVR1B, ADCY1, ADIRF, ADM, AHNAK, AKR1B10, AKR1C1, AKR1C2, AKR1C3, ALDH1A1, ALDH3A1, ANPEP, ANXA1, APOD, APOLD1, AQP3, ARID5B, ASPH, BAG1, BCR, BEX4, BHLHE41,
C1R, C1S, C3, CADM1, CALM3, CAMKK2, CAV1, CAV2, CCDC69, CCL13, CCL18, CCL19, CCL2, CCL22, CCN2, CD163, CD1A, CD1B, CD1E, CD59, CD9, CFH, CHPT1, CHST1, CIAO3,
CLCA2, CLCA4, CLEC3B, CLIC2, CLU, CNN3, COG5, COL15A1, COLEC12, CP, CPE, CPM, CREB3L2, CRIP2, CRK, CRNN, CRYAB, CRYBG1, CSGALNACT1, CST3, CYB561, CYB5A, CYFIP1, CYP1B1, CYP26B1,
DEPP1, DKK1, DLAT, DLD, DNAJC6, DSG3, EIF1AY, EIF3A, EIF5A, EIF5B, ELP5, EMP1, ENPP2, EPHX1, EPS8, FABP4, FABP5, FDX1, FGF13, FIS1, FKBP5, FOXC1, GABRP, GCLC, GLUD2,
GLUL, GPC3, GPRC5B, HACD2, HEY1, HNMT, HOXC6, HS3ST2, HSD17B4, HSPA4, HSPA8, IARS2, ID1, IDO1, IGFBP2, IGFBP4, IGFBP5, IL1R1, IL27RA, IMPDH2, IPO13, KDM5D, KLF4, KLK10, KRT13,
KRT14, KRT15, KRT17, KRT19, KRT5, KRT6A, KRT6B, KYNU, LAMP3, LDB2, LEF1, LETMD1, LHFPL6, LMO4, LY6D, MAFB, MAGEA3, MAGEA6, MAL, MALL, MAOA, MAP3K5, MAP7, MARCKS, MCOLN1,
MGP, MKNK1, MREG, MRPS16, MRTFB, MTUS1, MZB1, NDRG2, NOTCH3, NPTXR, NPY1R, NRN1, NTRK2, OLFM1, OSBPL1A, PALLD, PAPSS1, PARP2, PCSK5, PDE2A, PDK4, PELI1, PGD, PI3, PLD1,
PLPP1, PLPP3, PPL, PRKAR2B, PRPF19, RAB13, RAB38, RAMP3, RAPGEF5, RARRES1, RDX, RGCC, RGS5, RHCG, RND3, RPS4Y1, RREB1, RRS1, S100A2, S100A7, SAP30, SASH1, SDC2, SELENOP, SEMA3C,
SERPINB3, SERPINB4, SERPINB5, SERPINE2, SFRP1, SFRP4, SIRPA, SOD2, SPARCL1, SPRR1A, SPRR1B, SPRR3, SSBP2, ST14, ST6GAL1, STC1, STEAP1, STIMATE, STX1A, SYBU, TBC1D8, TCEAL9, TCF4, TFAP2C, TFCP2L1,
TLR5, TM4SF1, TMPRSS11D, TMPRSS11E, TMT1A, TNC, TNFRSF11B, TNFRSF21, TPD52, TRIM29, TSPAN7, TSPYL5, TUBB2A, UGP2, USP7, VWF, WDR7, YME1L1, ZBTB16, ZFP36L2, ZW10

Down-regulated or lower (248):
ABAT, ABCG1, ADGRG6, AGR2, AIM2, AK1, ALOX5AP, AMIGO2, AMZ2, ANXA3, APMAP, ARG1, ARHGDIB, ARMCX1, ASNS, ATP5IF1, ATP9A, AZU1, B4GALT5, BCHE, BCL2A1, BIN1, C1QTNF3, CA3, CACNA2D2,
CAP2, CCNB1, CCND2, CD69, CDC42EP3, CEACAM8, CEMIP, CHAC1, CHIC2, CKM, CKS2, CNIH4, CNN2, COL11A1, COL2A1, COL4A5, COL9A2, COTL1, CRY1, CST7, CTH, CX3CR1, CXCL13, DACH1, DCHS1,
DDAH1, DDIT3, DEFA5, DEGS1, DENND1B, DOK5, DPEP1, DSC1, DUSP11, DUSP3, DYNLT1, E2F2, EIF1AX, EIF2AK3, EIF4E2, ELANE, ENC1, ENPP1, EPYC, F2R, F2RL1, FBN2, FEZ1, FLG, FLNC,
FNBP1L, FUT8, FZD2, GATA6, GBP1, GDF15, GLB1, GLO1, GLS, GNAS, GNG10, GNLY, GOLGA8H, GPR65, GYG1, GZMB, HAL, HAMP, HERPUD1, HEXB, HNRNPH1, HOMER1, HSPA13, HSPA5, ID4,
IFI27, IFIT1, IFIT2, IFRD1, IFT20, IL1RAP, IL2RG, IL32, INHBA, INSIG1, ITGAM, JMJD6, KAZN, KCNJ16, KDM6A, LAMP5, LCN2, LGALS1, LIPG, LOXL2, LPCAT1, LRRC15, LRRC17, LRRC49, LSM5,
LYPD1, MAMLD1, MAP4K5, MAP9, MBOAT7, MFAP2, MFAP3L, MGAM, MKNK2, MMP16, MN1, MNDA, MS4A3, MSX1, MT1F, MTRR, MXRA7, NEK7, NELL2, NEUROD1, NKG7, NNMT, NOTCH1, NSG1, NVL,
NXF3, OASL, OLFML3, OTULINL, P3H4, P4HA1, PAGE4, PCNA, PCP4, PEG3, PENK, PHTF2, PHYH, PLAT, PLEK, PLEKHB1, PLIN2, PLK2, PLOD2, PNMA2, PPBP, PPP1CA, PRELID3B, PRKAR1A, PRKD1,
PROM1, PTGIS, PTPRC, PTPRE, PYCARD, QSOX1, RBL2, RBP1, REEP1, RGS1, RGS16, RGS4, RHOBTB1, RLF, RNASE2, RRAGC, RSAD2, S100P, SACS, SAMSN1, SCAF4, SCG5, SCGB1D2, SCGB2A1, SEC23A,
SERPINH1, SLC25A24, SLC2A5, SLC30A1, SLC38A1, SLC75A1, SLC7A5, SMC1A, SMURF2, SMYD3, SNAI2, SNX7, SPINT2, SPOCK2, SREK1, SRGN, SRSF11, SST, STK10, STK17A, STX3, SUCO, SV2C, TCEAL2, TESC,
TGFB1I1, TLE4, TMEM97, TNFRSF10B, TNFSF4, TNIK, TNNT1, TOX3, TRAPPC3, TRIB3, TSPOAP1, TYROBP, UBR4, UFM1, UGCG, UQCR11, WIF1, YTHDF1, ZBTB18, ZBTB20, ZFAND6, ZNF217, ZNF329
